# CPC006 PC3 6H-hki-272-10.0

Organism: Homo sapiens
Source: Enrichr library LINCS L1000 Chem Pert
Set type: genes differentially expressed after treatment with a drug or compound
Resource: https://clue.io/

Up-regulated or higher (38):
- ADAMTS7 (ADAM metallopeptidase with thrombospondin type 1 motif 7)
- ADH5 (alcohol dehydrogenase 5 (class III), chi polypeptide)
- AKR1C3 (aldo-keto reductase family 1 member C3)
- APOE (apolipoprotein E)
- ATP9A (ATPase phospholipid transporting 9A)
- BMAL1 (basic helix-loop-helix ARNT like 1)
- C2CD5 (C2 calcium dependent domain containing 5)
- CACYBP (calcyclin binding protein)
- CAPN1 (calpain 1)
- CAPN9 (calpain 9)
- CD68 (CD68 molecule)
- CDH3 (cadherin 3)
- CREBBP (CREB binding lysine acetyltransferase)
- DUT (deoxyuridine triphosphatase)
- DYRK1B (dual specificity tyrosine phosphorylation regulated kinase 1B)
- HLTF (helicase like transcription factor)
- HSPH1 (heat shock protein family H (Hsp110) member 1)
- IGHM (immunoglobulin heavy constant mu)
- ITPR1 (inositol 1,4,5-trisphosphate receptor type 1)
- LMO4 (LIM domain only 4)
- MELK (maternal embryonic leucine zipper kinase)
- MVB12B (multivesicular body subunit 12B)
- NAXD (NAD(P)HX dehydratase)
- NOSIP (nitric oxide synthase interacting protein)
- NOTCH1 (notch receptor 1)
- ORC1 (origin recognition complex subunit 1)
- PPFIBP1 (PPFIB scaffold protein 1)
- PSMF1 (proteasome inhibitor subunit 1)
- PTK2B (protein tyrosine kinase 2 beta)
- RNF24 (ring finger protein 24)
- SNCA (synuclein alpha)
- SOS2 (SOS Ras/Rho guanine nucleotide exchange factor 2)
- STX1A (syntaxin 1A)
- TRIM13 (tripartite motif containing 13)
- UBE2C (ubiquitin conjugating enzyme E2 C)
- WASHC3 (WASH complex subunit 3)
- XK (X-linked Kx blood group antigen, Kell and VPS13A binding protein)
- YRDC (yrdC N6-threonylcarbamoyltransferase domain containing)

Down-regulated or lower (24):
HS6ST1 FXYD7 SERPINA6 DBH ATP5F1D ZNF83 NPRL2 CCND3 BHLHE40 MAPKAPK2 CDC42BPA CTRB2 CLDN7 BZW1 LHCGR ATF1 PPP1R17 ATXN10 ASAP2 CEP164 HNRNPH3 CACNB1 ITGB5 CCNC
